Organism: Homo sapiens
Source: Enrichr library LINCS L1000 Chem Pert
Set type: genes differentially expressed after treatment with a drug or compound
Resource: https://clue.io/

Up-regulated or higher (117):
- TEX10 (testis expressed 10)
- NOTCH1 (notch receptor 1)
- KCNK15 (potassium two pore domain channel subfamily K member 15)
- CLU (clusterin)
- TAF6 (TATA-box binding protein associated factor 6)
- NRIP2 (nuclear receptor interacting protein 2)
- HDGFL3 (HDGF like 3)
- PUS7L (pseudouridine synthase 7 like)
- HUS1 (HUS1 checkpoint clamp component)
- ANGEL2 (angel homolog 2)
- CNOT6 (CCR4-NOT transcription complex subunit 6)
- KLF15 (KLF transcription factor 15)
- MYO9B (myosin IXB)
- ZNHIT2 (zinc finger HIT-type containing 2)
- IDH2 (isocitrate dehydrogenase (NADP(+)) 2)
- CDK10 (cyclin dependent kinase 10)
- CRIPT (CXXC repeat containing interactor of PDZ3 domain)
- NOX1 (NADPH oxidase 1)
- EDA (ectodysplasin A)
- IFT122 (intraflagellar transport 122)
- DYRK1B (dual specificity tyrosine phosphorylation regulated kinase 1B)
- STX16 (syntaxin 16)
- BAD (BCL2 associated agonist of cell death)
- NPAS1 (neuronal PAS domain protein 1)
- NRF1 (nuclear respiratory factor 1)
- CPD (carboxypeptidase D)
- MIA2 (MIA SH3 domain ER export factor 2)
- AGPAT5 (1-acylglycerol-3-phosphate O-acyltransferase 5)
- EAF2 (ELL associated factor 2)
- PLCE1 (phospholipase C epsilon 1)
- RAB11FIP2 (RAB11 family interacting protein 2)
- MSX1 (msh homeobox 1)
- ZNHIT6 (zinc finger HIT-type containing 6)
- ENSA (endosulfine alpha)
- KLHDC8A (kelch domain containing 8A)
- LMF2 (lipase maturation factor 2)
- ALG6 (ALG6 alpha-1,3-glucosyltransferase)
- NPHS1 (NPHS1 adhesion molecule, nephrin)
- CDC42EP4 (CDC42 effector protein 4)
- RBCK1 (RANBP2-type and C3HC4-type zinc finger containing 1)
- OR10J1 (olfactory receptor family 10 subfamily J member 1)
- ATP5PO (ATP synthase peripheral stalk subunit OSCP)
- HUNK (hormonally up-regulated Neu-associated kinase)
- PYGL (glycogen phosphorylase L)
- NPAS2 (neuronal PAS domain protein 2)
- NAV2 (neuron navigator 2)
- HSPG2 (heparan sulfate proteoglycan 2)
- FAM53B (family with sequence similarity 53 member B)
- OASL (2'-5'-oligoadenylate synthetase like)
- ITGA2 (integrin subunit alpha 2)
- KIF15 (kinesin family member 15)
- P2RY13 (purinergic receptor P2Y13)
- COX7B (cytochrome c oxidase subunit 7B)
- KIAA0509
- IL16 (interleukin 16)
- PTK2B (protein tyrosine kinase 2 beta)
- HBB (hemoglobin subunit beta)
- FNDC3A (fibronectin type III domain containing 3A)
- AAGAB (alpha and gamma adaptin binding protein)
- XIST (X inactive specific transcript)
- KIAA0513 (KIAA0513)
- AKAP13 (A-kinase anchoring protein 13)
- P2RY14 (purinergic receptor P2Y14)
- ZNF787 (zinc finger protein 787)
- ARHGAP12 (Rho GTPase activating protein 12)
- TBC1D1 (TBC1 domain family member 1)
- PRR14 (proline rich 14)
- MOG (myelin oligodendrocyte glycoprotein)
- NPRL3 (NPR3 like, GATOR1 complex subunit)
- ID4 (inhibitor of DNA binding 4)
- IDH1 (isocitrate dehydrogenase (NADP(+)) 1)
- NMT1 (N-myristoyltransferase 1)
- KRT31 (keratin 31)
- HAVCR1 (hepatitis A virus cellular receptor 1)
- DRAP1 (DR1 associated protein 1)
- AAK1 (AP2 associated kinase 1)
- P2RY2 (purinergic receptor P2Y2)
- CENPN (centromere protein N)
- CLCNKB (chloride voltage-gated channel Kb)
- DSG2 (desmoglein 2)
- HEY1 (hes related family bHLH transcription factor with YRPW motif 1)
- COL4A3 (collagen type IV alpha 3 chain)
- KDM5B (lysine demethylase 5B)
- ADGRE5 (adhesion G protein-coupled receptor E5)
- BMP3 (bone morphogenetic protein 3)
- CDC14A (cell division cycle 14A)
- ARF6 (ARF GTPase 6)
- DNTTIP2 (deoxynucleotidyltransferase terminal interacting protein 2)
- ATP6V0E1 (ATPase H+ transporting V0 subunit e1)
- NRIP3 (nuclear receptor interacting protein 3)
- ARHGAP33 (Rho GTPase activating protein 33)
- IDH3A (isocitrate dehydrogenase (NAD(+)) 3 catalytic subunit alpha)
- EPS15 (epidermal growth factor receptor pathway substrate 15)
- ITPR1 (inositol 1,4,5-trisphosphate receptor type 1)
- ACVR1B (activin A receptor type 1B)
- TAPBPL (TAP binding protein like)
- APOOL (apolipoprotein O like)
- STX1A (syntaxin 1A)
- DICER1 (dicer 1, ribonuclease III)
- CEP57 (centrosomal protein 57)
- CEP68 (centrosomal protein 68)
- NPM1 (nucleophosmin 1)
- PREPL (prolyl endopeptidase like)
- ZNHIT3 (zinc finger HIT-type containing 3)
- ZNF79 (zinc finger protein 79)
- CTSE (cathepsin E)
- NAXD (NAD(P)HX dehydratase)
- NRXN2 (neurexin 2)
- COX7A2 (cytochrome c oxidase subunit 7A2)
- FGA (fibrinogen alpha chain)
- DNAJC6 (DnaJ heat shock protein family (Hsp40) member C6)
- BICD2 (BICD cargo adaptor 2)
- DYNC1LI2 (dynein cytoplasmic 1 light intermediate chain 2)
- ZNF783 (zinc finger protein 783)
- EIF4B (eukaryotic translation initiation factor 4B)
- PTGDR (prostaglandin D2 receptor)
- CAD (carbamoyl-phosphate synthetase 2, aspartate transcarbamylase, and dihydroorotase)

Down-regulated or lower (59):
- GDI2 (GDP dissociation inhibitor 2)
- ARRB2 (arrestin beta 2)
- BCL2 (BCL2 apoptosis regulator)
- HNRNPL (heterogeneous nuclear ribonucleoprotein L)
- DDX10 (DEAD-box helicase 10)
- ETHE1 (ETHE1 persulfide dioxygenase)
- HEBP1 (heme binding protein 1)
- ATP2B2 (ATPase plasma membrane Ca2+ transporting 2)
- ASGR2 (asialoglycoprotein receptor 2)
- DPY19L2P2 (DPY19L2 pseudogene 2)
- BIRC5 (baculoviral IAP repeat containing 5)
- EVA1B (eva-1 homolog B)
- APOC4 (apolipoprotein C4)
- EXOC3 (exocyst complex component 3)
- DHRS12 (dehydrogenase/reductase 12)
- HTRA1 (HtrA serine peptidase 1)
- TMEM109 (transmembrane protein 109)
- ATXN7L1 (ataxin 7 like 1)
- CTDSPL (CTD small phosphatase like)
- HOXA11 (homeobox A11)
- CLDN7 (claudin 7)
- ESR1 (estrogen receptor 1)
- HOXD12 (homeobox D12)
- ITGB3 (integrin subunit beta 3)
- CTRB2 (chymotrypsinogen B2)
- CDKN1A (cyclin dependent kinase inhibitor 1A)
- GOLPH3L (golgi phosphoprotein 3 like)
- CDC45 (cell division cycle 45)
- SEC63 (SEC63 protein translocation regulator)
- BPESC1 (blepharophimosis, epicanthus inversus and ptosis candidate 1)
- CROCC (ciliary rootlet coiled-coil, rootletin)
- PTPN6 (protein tyrosine phosphatase non-receptor type 6)
- PTPRK (protein tyrosine phosphatase receptor type K)
- HSPA8 (heat shock protein family A (Hsp70) member 8)
- KDSR (3-ketodihydrosphingosine reductase)
- GPR88 (G protein-coupled receptor 88)
- TIMM9 (translocase of inner mitochondrial membrane 9)
- TBC1D31 (TBC1 domain family member 31)
- DKC1 (dyskerin pseudouridine synthase 1)
- AURKA (aurora kinase A)
- GBX2 (gastrulation brain homeobox 2)
- CDC14B (cell division cycle 14B)
- GRID2 (glutamate ionotropic receptor delta type subunit 2)
- ESS2 (ess-2 spliceosome associated protein)
- DLG3 (discs large MAGUK scaffold protein 3)
- COLGALT2 (collagen beta(1-O)galactosyltransferase 2)
- ASRGL1 (asparaginase and isoaspartyl peptidase 1)
- KIF5B (kinesin family member 5B)
- CMA1 (chymase 1)
- CD4 (CD4 molecule)
- CDC42BPA (CDC42 binding protein kinase alpha)
- B4GALT1 (beta-1,4-galactosyltransferase 1)
- AHNAK (AHNAK nucleoprotein)
- KIF18B (kinesin family member 18B)
- ARHGAP35 (Rho GTPase activating protein 35)
- BTC (betacellulin)
- COMT (catechol-O-methyltransferase)
- GNRHR (gonadotropin releasing hormone receptor)
- ADCK2 (aarF domain containing kinase 2)

Set: CPC006 RKO 6H-niguldipine hydrochloride-10.0
